Gene list: CPC001 HCC515 6H-arachidonamide-10.0
Species: Homo sapiens
Database: Enrichr library LINCS L1000 Chem Pert
Set type: genes differentially expressed after treatment with a drug or compound
Resource: https://clue.io/

Up-regulated or higher (114):
- EIF4B (eukaryotic translation initiation factor 4B)
- ASMT (acetylserotonin O-methyltransferase)
- TAF4 (TATA-box binding protein associated factor 4)
- CNMD (chondromodulin)
- LRFN4 (leucine rich repeat and fibronectin type III domain containing 4)
- LMO4 (LIM domain only 4)
- IRF5 (interferon regulatory factor 5)
- XK (X-linked Kx blood group antigen, Kell and VPS13A binding protein)
- MARS1 (methionyl-tRNA synthetase 1)
- RPS6KB1 (ribosomal protein S6 kinase B1)
- NCR1 (natural cytotoxicity triggering receptor 1)
- DBP (D-box binding PAR bZIP transcription factor)
- GNL3L (G protein nucleolar 3 like)
- ZNF839 (zinc finger protein 839)
- SLC26A1 (solute carrier family 26 member 1)
- CGA (glycoprotein hormones, alpha polypeptide)
- PLD1 (phospholipase D1)
- HUNK (hormonally up-regulated Neu-associated kinase)
- CTNND1 (catenin delta 1)
- ALG8 (ALG8 alpha-1,3-glucosyltransferase)
- ZNHIT3 (zinc finger HIT-type containing 3)
- PSG3 (pregnancy specific beta-1-glycoprotein 3)
- TCP10L (t-complex 10 like)
- UBR7 (ubiquitin protein ligase E3 component n-recognin 7)
- INTS9 (integrator complex subunit 9)
- TM4SF1 (transmembrane 4 L six family member 1)
- DDX17 (DEAD-box helicase 17)
- CXCL2 (C-X-C motif chemokine ligand 2)
- ANKRA2 (ankyrin repeat family A member 2)
- ZNF93 (zinc finger protein 93)
- MAPKAP1 (MAPK associated protein 1)
- CFLAR (CASP8 and FADD like apoptosis regulator)
- INO80B (INO80 complex subunit B)
- FGFR3 (fibroblast growth factor receptor 3)
- ITGA7 (integrin subunit alpha 7)
- PRLH (prolactin releasing hormone)
- HBB (hemoglobin subunit beta)
- DKFZP434A062 (uncharacterized LOC26102)
- KCNQ2 (potassium voltage-gated channel subfamily Q member 2)
- NUBP2 (NUBP iron-sulfur cluster assembly factor 2, cytosolic)
- ATP6V1D (ATPase H+ transporting V1 subunit D)
- AP3S2 (adaptor related protein complex 3 subunit sigma 2)
- ZNF862 (zinc finger protein 862)
- TMT1A (thiol methyltransferase 1A)
- GPR22 (G protein-coupled receptor 22)
- POLR2I (RNA polymerase II subunit I)
- HMBS (hydroxymethylbilane synthase)
- ISYNA1 (inositol-3-phosphate synthase 1)
- CPOX (coproporphyrinogen oxidase)
- ZNF79 (zinc finger protein 79)
- KCNN4 (potassium calcium-activated channel subfamily N member 4)
- OSBPL7 (oxysterol binding protein like 7)
- SEC23A (SEC23 homolog A, COPII component)
- IGF1R (insulin like growth factor 1 receptor)
- TLE6 (TLE family member 6, subcortical maternal complex member)
- ZNHIT1 (zinc finger HIT-type containing 1)
- ATN1 (atrophin 1)
- NPRL3 (NPR3 like, GATOR1 complex subunit)
- LGR4 (leucine rich repeat containing G protein-coupled receptor 4)
- MGRN1 (mahogunin ring finger 1)
- SPICE1 (spindle and centriole associated protein 1)
- DENND3 (DENN domain containing 3)
- MAP4K5 (mitogen-activated protein kinase kinase kinase kinase 5)
- PTMA (prothymosin alpha)
- SYNRG (synergin gamma)
- ZP2 (zona pellucida glycoprotein 2)
- ZRSR2 (zinc finger CCCH-type, RNA binding motif and serine/arginine rich 2)
- LIN7A (lin-7 cell polarity scaffold A)
- MTA1 (metastasis associated 1)
- KERA (keratocan)
- ZNHIT2 (zinc finger HIT-type containing 2)
- CDH3 (cadherin 3)
- EHD1 (EH domain containing 1)
- PTGES (prostaglandin E synthase)
- CNPY3 (canopy FGF signaling regulator 3)
- ZNF783 (zinc finger protein 783)
- IPPK (inositol-pentakisphosphate 2-kinase)
- ARID4B (AT-rich interaction domain 4B)
- NACA (nascent polypeptide associated complex subunit alpha)
- ITIH3 (inter-alpha-trypsin inhibitor heavy chain 3)
- IRF1 (interferon regulatory factor 1)
- DICER1 (dicer 1, ribonuclease III)
- KDM3A (lysine demethylase 3A)
- CRLF1 (cytokine receptor like factor 1)
- SIGLEC8 (sialic acid binding Ig like lectin 8)
- GABBR2 (gamma-aminobutyric acid type B receptor subunit 2)
- TAF6 (TATA-box binding protein associated factor 6)
- ANK1 (ankyrin 1)
- OPRM1 (opioid receptor mu 1)
- NFIB (nuclear factor I B)
- PPP2R5D (protein phosphatase 2 regulatory subunit B'delta)
- PMS2P5 (PMS1 homolog 2, mismatch repair system component pseudogene 5)
- ZNRF4 (zinc and ring finger 4)
- LDLRAP1 (low density lipoprotein receptor adaptor protein 1)
- ASGR2 (asialoglycoprotein receptor 2)
- PGAM1 (phosphoglycerate mutase 1)
- BRD3OS (BRD3 opposite strand)
- HUS1 (HUS1 checkpoint clamp component)
- NR4A2 (nuclear receptor subfamily 4 group A member 2)
- DNTTIP2 (deoxynucleotidyltransferase terminal interacting protein 2)
- ERBB3 (erb-b2 receptor tyrosine kinase 3)
- AAK1 (AP2 associated kinase 1)
- HDGF (heparin binding growth factor)
- LAMB4 (laminin subunit beta 4)
- PRKX (protein kinase cAMP-dependent X-linked catalytic subunit)
- LSM14A (LSM14A mRNA processing body assembly factor)
- ZNHIT6 (zinc finger HIT-type containing 6)
- NPAS2 (neuronal PAS domain protein 2)
- NPHP4 (nephrocystin 4)
- KDM4A (lysine demethylase 4A)
- HTR3A (5-hydroxytryptamine receptor 3A)
- ZNF787 (zinc finger protein 787)
- QPCT (glutaminyl-peptide cyclotransferase)
- TNFRSF11B (TNF receptor superfamily member 11b)

Down-regulated or lower (87):
ECEL1, CALCB, TMEM258, ACSF2, RAB5IF, EDA2R, ENPP1, CSN2, NPR2, BRF2, TADA3, NVL, CADM4, ATG3, PTGS1, DOCK5, FBXO7, GFPT2, KCNK5, SMYD3, PLXNA1, ABCD3, ATP2B2, FAM193A, CDK13,
COL8A1, ARHGAP28, CEP135, C6orf62, CACNB1, CIZ1, TMED10, CDK5R1, ABHD2, CLTA, E2F3, DOCK6, SIRT5, ADAMTS7, CCDC121, IL17RC, CD6, ADAM17, DHRS2, HHEX, FAM153A, NTRK2, MBNL1, TNFRSF4, MIF,
GZMK, ATF7IP, ATP5MJ, CACNA1I, BCAT2, DSCR4, CALU, CEP57, HADH, CDK10, GNAS, KDELR2, TRAPPC3, ADM, FAM149B1, CDC14B, COPA, ADRA2A, PSMC6, ABCF3, PVRIG, CA12, ADAM11, TIMELESS, PRB1,
KDM4C, CENPM, SPR, RENBP, ABCC3, CSN1S1, GREM2, CHRNB3, DR1, FASN, ACSBG1, RAB27A
